Silenced gene: FAAP100
Species: Homo sapiens
Database: CM4AI KOLF21J CRISPRi Gene Perturbation Atlas, Harmonizome

Up-regulated genes (241):
HHEX, TNFAIP1, ACE2, NRDC, OR1B1, BDNF, SLC23A3, ATP1A2, ACY3, KLK2, PTPN6, LCN1, MUC1, IL6, STX11, STEAP1, CRTAM, PRR11, TUBA4B, WSCD1, DEFB106B, HMGCS2, SP5, TRPM1, S100B,
NECTIN4, GAS2L3, FOLR2, MAB21L3, ATOH1, CPSF6, HNRNPH3, FAM156A, RTL9, ATOH7, OLAH, IL31RA, ALAS2, PRR20G, DTNB, IL1R2, IGSF23, LRG1, SPINK13, UTS2B, CATSPERZ, GCSAM, ERO1A, FABP12, PRDM1,
SH3TC2, POU4F2, CCDC13, KRT79, ZNF846, SLC7A10, KCTD16, MUC17, TMPRSS7, PARP4, DAO, NOX3, RAPSN, SPATS1, PRR29, MMP20, SLC35D3, TRIB2, RNMT, LOC122526780, PRDM12, GIPC3, H3-5, AMDHD2, DIS3L,
OAZ3, POPDC3, GAL3ST2, ACSM5, SYVN1, ZNF703, KCNA1, PCDHB7, ALX4, CRMP1, VPS18, GDPD4, TRIM35, SPMIP9, PDCD1LG2, PREX2, IL1A, HORMAD1, GOLGA6L24, MANSC4, TBC1D26, EGFR, PTGER4, STING1, TTC29,
HCRT, UBE4A, OR52H1, ASB11, HLA-DOB, KCNS3, LCN15, EPO, PGA5, CXCR5, DRD5, ASB5, TOR1AIP1, IER5L, POLR2G, PGLYRP2, DECR2, MED22, WEE2, FKBP1C, SIX2, FER, FHL3, CDH9, PFN4,
BSX, LRRC66, SP6, FOS, HES3, H1-6, THOC2, PLCH2, AGXT2, CD79A, ANKRD2, SUN3, GSC2, RFPL3, PROX2, S100Z, LRRC71, VPREB3, BRDT, KRT23, GAST, GJA3, CNTF, C9orf85, PABPC1L2A,
FGL1, DDTL, LCN12, PCDHGC4, GRIN3B, ANGEL2, PSCA, PPFIA3, DUSP8, SYT5, CITED4, F2, DHH, RASD2, IGFL3, CCDC87, TRPC7, CRYAA, PITX2, EPPIN, CLRN2, GJB3, COX8C, CTXND1, CLDN2,
DDX11, VWA3B, CD22, SULT6B1, CHADL, IARS1, CACNG3, AIFM1, XCR1, CAPN8, SPINK6, PRR22, CFC1, KLLN, RECQL4, FRG2C, ARMH2, IL33, URAD, OCEL1, MYOCOS, GARIN1A, WNT3A, SLC7A3, GALNT12,
OR14J1, CCT4, FPR1, SKAP2, FAM209B, CLCA4, DPEP2, DEPDC1, KLHDC1, KRT15, GFRA3, MS4A5, FAM153A, PPM1J, DMRTC1B, DUSP10, EEIG1, EPCIP, NPB, SLC28A2, MRPL47, CHST1, PCDH8, CLRN1, SLC10A4,
SLC6A7, CFAP57, PRH1-TAS2R14, NUGGC, OR52N4, GJB5, GNRHR, CGRRF1, THRSP, DGAT2L6, CARD9, AHRR, NPIPB8, SLC5A8, FFAR4, COG8
